Organism: Homo sapiens
Source: Harmonizome dataset Tahoe Therapeutics Tahoe 100M Perturbation Atlas
Set type: drug perturbation
Association: gene-drug perturbation associations by differential expression of gene following drug perturbation
Measurement: gene expression by RNA-seq

Increased expression (100):
- NRIP1 (nuclear receptor interacting protein 1)
- SMAD3 (SMAD family member 3)
- ARHGAP26 (Rho GTPase activating protein 26)
- CYP24A1 (cytochrome P450 family 24 subfamily A member 1)
- GPRC5A (G protein-coupled receptor class C group 5 member A)
- CRIM1 (cysteine rich transmembrane BMP regulator 1)
- SPTBN1 (spectrin beta, non-erythrocytic 1)
- CMIP (c-Maf inducing protein)
- PLOD2 (procollagen-lysine,2-oxoglutarate 5-dioxygenase 2)
- IMMP2L (inner mitochondrial membrane peptidase subunit 2)
- FNDC3B (fibronectin type III domain containing 3B)
- MSN (moesin)
- RASA2 (RAS p21 protein activator 2)
- HIVEP2 (HIVEP zinc finger 2)
- ABTB2 (ankyrin repeat and BTB domain containing 2)
- TGM2 (transglutaminase 2)
- DCBLD2 (discoidin, CUB and LCCL domain containing 2)
- PCBP2 (poly(rC) binding protein 2)
- TRIO (trio Rho guanine nucleotide exchange factor)
- HSP90AB1 (heat shock protein 90 alpha family class B member 1)
- HUWE1 (HECT, UBA and WWE domain containing E3 ubiquitin protein ligase 1)
- RNF145 (ring finger protein 145)
- NAV2 (neuron navigator 2)
- PPFIBP1 (PPFIB scaffold protein 1)
- GLS2 (glutaminase 2)
- TNIP1 (TNFAIP3 interacting protein 1)
- SHB (SH2 domain containing adaptor protein B)
- PDLIM5 (PDZ and LIM domain 5)
- GRAMD1B (GRAM domain containing 1B)
- CNTN1 (contactin 1)
- MYH9 (myosin heavy chain 9)
- CCNL1 (cyclin L1)
- TNFAIP2 (TNF alpha induced protein 2)
- EIF4G2 (eukaryotic translation initiation factor 4 gamma 2)
- BICC1 (BicC family RNA binding protein 1)
- WWOX (WW domain containing oxidoreductase)
- APLP2 (amyloid beta precursor like protein 2)
- TBC1D8 (TBC1 domain family member 8)
- PSME4 (proteasome activator subunit 4)
- SKAP2 (src kinase associated phosphoprotein 2)
- JAK1 (Janus kinase 1)
- LOXL2 (lysyl oxidase like 2)
- AHR (aryl hydrocarbon receptor)
- MYO1B (myosin IB)
- SEPTIN9 (septin 9)
- PPP1R15A (protein phosphatase 1 regulatory subunit 15A)
- PCSK5 (proprotein convertase subtilisin/kexin type 5)
- ITGB5 (integrin subunit beta 5)
- EEF1A1 (eukaryotic translation elongation factor 1 alpha 1)
- GPC6 (glypican 6)
- HELZ (helicase with zinc finger)
- NR3C1 (nuclear receptor subfamily 3 group C member 1)
- PRKCE (protein kinase C epsilon)
- LHFPL2 (LHFPL tetraspan subfamily member 2)
- ADGRG6 (adhesion G protein-coupled receptor G6)
- RARB (retinoic acid receptor beta)
- WDR43 (WD repeat domain 43)
- SPTAN1 (spectrin alpha, non-erythrocytic 1)
- RAI14 (retinoic acid induced 14)
- TPM3 (tropomyosin 3)
- TNS1 (tensin 1)
- CA8 (carbonic anhydrase 8 (inactive))
- ADAM17 (ADAM metallopeptidase domain 17)
- PABPC1 (poly(A) binding protein cytoplasmic 1)
- TFPI2 (tissue factor pathway inhibitor 2)
- ABTB3 (ankyrin repeat and BTB domain containing 3)
- PRELID2 (PRELI domain containing 2)
- EPAS1 (endothelial PAS domain protein 1)
- RPL3 (ribosomal protein L3)
- MBNL1 (muscleblind like splicing regulator 1)
- ECT2 (epithelial cell transforming 2)
- UBR5 (ubiquitin protein ligase E3 component n-recognin 5)
- PTPRJ (protein tyrosine phosphatase receptor type J)
- CEMIP2 (cell migration inducing hyaluronidase 2)
- CNOT1 (CCR4-NOT transcription complex subunit 1)
- ACTR3 (actin related protein 3)
- RBPMS (RNA binding protein, mRNA processing factor)
- INTS6 (integrator complex subunit 6)
- TSC22D2 (TSC22 domain family member 2)
- SERPINE1 (serpin family E member 1)
- EIF4B (eukaryotic translation initiation factor 4B)
- LAMA5 (laminin subunit alpha 5)
- SKIL (SKI like proto-oncogene)
- RUNX1 (RUNX family transcription factor 1)
- CCNY (cyclin Y)
- TMTC2 (transmembrane O-mannosyltransferase targeting cadherins 2)
- KLF7 (KLF transcription factor 7)
- CTBP2 (C-terminal binding protein 2)
- SIK3 (SIK family kinase 3)
- DYNC1H1 (dynein cytoplasmic 1 heavy chain 1)
- RNPS1 (RNA binding protein with serine rich domain 1)
- BRD2 (bromodomain containing 2)
- UBA6 (ubiquitin like modifier activating enzyme 6)
- RALGAPA2 (Ral GTPase activating protein catalytic subunit alpha 2)
- DNAJC5 (DnaJ heat shock protein family (Hsp40) member C5)
- VMP1 (vacuole membrane protein 1)
- MAFK (MAF bZIP transcription factor K)
- ZNF146 (zinc finger protein 146)
- KTN1 (kinectin 1)
- PHLDA1 (pleckstrin homology like domain family A member 1)

Decreased expression (100):
- TMSB10 (thymosin beta 10)
- VIM (vimentin)
- GAPDH (glyceraldehyde-3-phosphate dehydrogenase)
- MT2A (metallothionein 2A)
- AKAP12 (A-kinase anchoring protein 12)
- ACTG1 (actin gamma 1)
- NDRG1 (N-myc downstream regulated 1)
- MT1X (metallothionein 1X)
- TPT1 (tumor protein, translationally-controlled 1)
- BASP1 (brain abundant membrane attached signal protein 1)
- IGFBP4 (insulin like growth factor binding protein 4)
- EIF1 (eukaryotic translation initiation factor 1)
- S100A6 (S100 calcium binding protein A6)
- RPS19 (ribosomal protein S19)
- RPLP1 (ribosomal protein lateral stalk subunit P1)
- PTMA (prothymosin alpha)
- ANXA2 (annexin A2)
- PDE4D (phosphodiesterase 4D)
- AKR1C2 (aldo-keto reductase family 1 member C2)
- FTL (ferritin light chain)
- TM4SF1 (transmembrane 4 L six family member 1)
- RPS24 (ribosomal protein S24)
- CD55 (CD55 molecule (Cromer blood group))
- STC1 (stanniocalcin 1)
- RPL23 (ribosomal protein L23)
- ATP1B1 (ATPase Na+/K+ transporting subunit beta 1)
- CA12 (carbonic anhydrase 12)
- RPL26 (ribosomal protein L26)
- PHLDB2 (pleckstrin homology like domain family B member 2)
- KLF6 (KLF transcription factor 6)
- S100A10 (S100 calcium binding protein A10)
- RPS16 (ribosomal protein S16)
- RPS6 (ribosomal protein S6)
- ASPH (aspartate beta-hydroxylase)
- IGFBP3 (insulin like growth factor binding protein 3)
- KRT81 (keratin 81)
- AHNAK (AHNAK nucleoprotein)
- OSMR (oncostatin M receptor)
- PAPPA (pappalysin 1)
- RPL12 (ribosomal protein L12)
- RPL19 (ribosomal protein L19)
- EIF4A1 (eukaryotic translation initiation factor 4A1)
- LMNA (lamin A/C)
- RPL35A (ribosomal protein L35a)
- THSD4 (thrombospondin type 1 domain containing 4)
- RPS27A (ribosomal protein S27a)
- EFNA5 (ephrin A5)
- RPL32 (ribosomal protein L32)
- RPLP0 (ribosomal protein lateral stalk subunit P0)
- RPL34 (ribosomal protein L34)
- RPS21 (ribosomal protein S21)
- RRBP1 (ribosome binding protein 1)
- CSGALNACT1 (chondroitin sulfate N-acetylgalactosaminyltransferase 1)
- GRB10 (growth factor receptor bound protein 10)
- TMSB4X (thymosin beta 4 X-linked)
- RPS13 (ribosomal protein S13)
- CALM2 (calmodulin 2)
- PTGS2 (prostaglandin-endoperoxide synthase 2)
- RPLP2 (ribosomal protein lateral stalk subunit P2)
- EGR1 (early growth response 1)
- ZMYND8 (zinc finger MYND-type containing 8)
- PNRC1 (proline rich nuclear receptor coactivator 1)
- ZFP36L1 (ZFP36 like 1 zinc finger CCCH-type)
- BTG1 (BTG anti-proliferation factor 1)
- ARL6IP1 (ARL6 interacting reticulophagy regulator 1)
- EHBP1 (EH domain binding protein 1)
- KYNU (kynureninase)
- RPS8 (ribosomal protein S8)
- RPL18 (ribosomal protein L18)
- NUCKS1 (nuclear casein kinase and cyclin dependent kinase substrate 1)
- ITGA2 (integrin subunit alpha 2)
- RPL36A (ribosomal protein L36a)
- MAML3 (mastermind like transcriptional coactivator 3)
- STAT1 (signal transducer and activator of transcription 1)
- HSP90B1 (heat shock protein 90 beta family member 1)
- ANXA4 (annexin A4)
- RNF213 (ring finger protein 213)
- MARCKS (myristoylated alanine rich protein kinase C substrate)
- RPL28 (ribosomal protein L28)
- SEMA4B (semaphorin 4B)
- IGFBP1 (insulin like growth factor binding protein 1)
- CAVIN1 (caveolae associated protein 1)
- ARL4C (ARF like GTPase 4C)
- IFI6 (interferon alpha inducible protein 6)
- RPL37A (ribosomal protein L37a)
- KPNB1 (karyopherin subunit beta 1)
- PRKCA (protein kinase C alpha)
- SLC25A37 (solute carrier family 25 member 37)
- RPL31 (ribosomal protein L31)
- PFN1 (profilin 1)
- HMGA2 (high mobility group AT-hook 2)
- NAP1L1 (nucleosome assembly protein 1 like 1)
- RPL8 (ribosomal protein L8)
- RPS11 (ribosomal protein S11)
- UBC (ubiquitin C)
- PITPNC1 (phosphatidylinositol transfer protein cytoplasmic 1)
- TPI1 (triosephosphate isomerase 1)
- CCDC88A (coiled-coil and HOOK domain protein 88A)
- RPS5 (ribosomal protein S5)
- PARP14 (poly(ADP-ribose) polymerase family member 14)

Set: Retinoic acid_A549
Retinoic acid perturbation in A549 cell line (Tahoe Therapeutics)
